SHPK
Homo sapiens, Harmonizome dataset LINCS L1000 CMAP CRISPR Knockout Consensus Signatures

sedoheptulokinase. The protein encoded by this gene has weak homology to several carbohydrate kinases, a class of proteins involved in the phosphorylation of sugars as they enter a cell, inhibiting return across the cell membrane. Sequence variation between this novel gene and known carbohydrate kinases suggests the possibility of a different substrate, cofactor or changes in kinetic properties distinguishing it from other carbohydrate kinases. The gene resides in a region commonly deleted in cystinosis patients, suggesting a role as a modifier for the cystinosis phenotype. The genomic region is also rich in Alu repetitive sequences, frequently involved in chromosomal rearrangements. [provided by RefSeq, Jul 2008] (NCBI Entrez Gene Database, 23729)

Link: https://ncbi.nlm.nih.gov/gene/23729
Set type: gene perturbation
Association: gene-gene associations by differential expression of gene A following perturbation of gene B
Measurement: gene expression by L1000 assay

Increased expression (249):
RPS4Y1, EIF1AY, KDM5D, LSM5, DDX3Y, PTPRE, RTN1, SYBU, CALCA, CYP4B1, NIBAN1, PCP4, HMGCS1, CFB, TGFBI, RNASE1, CCN3, CXCL14, GLS, KIF1A, ITGAM, FGF13, NRIP3, ATP6V0E2, CPB1,
GRIA2, STK26, DHCR24, ARG2, CDH2, TCTA, PEG10, NEFH, SUPV3L1, TSPYL5, LGR5, WFDC2, CCL4, CHI3L1, TM4SF1, SFTPB, PLEKHB1, HLA-DQA1, RNF19B, SPRED2, A2M, VAMP1, TRIO, ZIC1, AZGP1,
AQP3, STK38L, TIMP1, NKX2-1, NETO2, PID1, NIT1, TRAPPC3, BEX1, SPRY2, XCL1, SLC7A8, ACSL1, KANK1, SOX11, SMS, JMJD1C, NAV2, SLC75A1, GPR183, SQLE, USP9Y, S100A11, ENOPH1, GGCT,
ANKRD10, STAB1, G3BP1, SIRT3, SELENBP1, SV2C, EGR2, SYT11, KCTD14, TENM1, KIF5B, PGC, CCL2, STX4, DEGS1, PTN, LYPD1, SNAP25, HMGN3, PDGFC, PDLIM4, CYP1B1, PCDH17, MT1M, CACNA2D2,
APLP2, LMO3, RNPS1, HSD17B6, USP6NL, PARM1, CD320, ESYT1, CCND2, ITGA7, ETV5, NCKAP1, PFN1, TPSAB1, DCLK1, PSMB5, CADM1, ZBTB16, EPB41L3, LEPROT, SLC19A2, TMEM158, CLASP1, LGALS3BP, RALGAPA1,
AHR, SNCG, GCA, HPN, UCP2, CAMK1, SPRY1, TMEM131, MAOA, TXNDC9, TYROBP, LDOC1, LOC283683, MB, KRAS, MT1E, CALR, ARHGAP44, SGMS1, ALOX5, PIGG, ALOX5AP, ATP8A1, PHLPP1, C1QB,
SUCO, SPOCK1, ADGRA3, SMG7, ADGRG2, RAB5B, MLF2, GSTT1, S100A4, NGFR, OSBPL10, PIK3C2A, RET, GAS7, PYROXD1, ORM1, KLHL21, SECISBP2L, APMAP, VGLL4, CHD7, ARMCX2, IP6K2, MAF, SC5D,
CELF2, RGS16, BSCL2, TOR1A, TUBA4A, RAB11FIP2, GNE, HSPE1, MXRA7, RERE, STAT6, NEFM, KRT14, PPP2R2B, CIT, FAIM2, ST3GAL5, BCAT2, LPIN2, ZCCHC2, POLR2L, KCNAB1, S100A2, MPPED2, XYLT1,
SFTPA2, CRABP1, SMAD7, CLCN4, CD151, RGCC, CCL20, PLXND1, SORBS2, RP2, SEMA4C, MAP3K8, CRABP2, PELI1, RRN3, TNFAIP6, DENND5A, ABHD3, RUFY3, CNOT2, TPPP3, TMED5, HP, DIXDC1, QSOX1,
SPAG16, COCH, COQ10B, CALCB, TAC1, PRUNE2, PBXIP1, PLK2, NECTIN3, FBXL14, MCFD2, TSPYL4, MARCHF1, NAP1L2, RPRD2, SLC29A1, RAB7A, TTTY15, EPHX1, SEPTIN10, FRZB, RAPSN, NSG1, TARP

Decreased expression (249):
XIC, TFF1, KRT19, CA2, S100P, S100A7, NUSAP1, CAMK2N1, ADD3, F2RL1, ZNF185, DMTF1, MAGEA3, MAP7, SCGB2A2, AGR2, IGFBP4, CYBA, ANXA6, CA12, TRAM1, MAL, SMC1A, SLC1A1, RPS5,
ATG3, ITM2C, LAMB1, S100A8, STOM, COL6A2, TFAP2C, CDC20, SCGB1D2, S100A9, AKAP12, DLD, CCDC85B, MMD, VNN1, PI3, CDC42, SLC6A8, HILPDA, BAMBI, AK4, COL6A1, FERMT2, ID3, TFPI2,
CXCL12, EIF2S3, EIF4EBP1, PPBP, CLEC11A, EFHD1, NRGN, H1-10, PLIN3, EEF1A2, FGFR3, GJA1, SPATS2, PRKACB, PITX1, BIRC2, SREBF1, THBS2, KLK10, NPR3, RARRES1, WNT5A, RPL13, HTRA1, ECM1,
TXNIP, NLRP2, COL5A1, GCNT3, VCAN, VAMP8, IMPDH2, MMP11, TPM4, TM4SF4, ABCG2, TCN1, RMND1, CHMP2A, DLGAP5, FBN1, DLST, EIF4B, DDIT4, PDZK1IP1, GUCY2C, MYRF, GRB14, ADM, TRIM16,
EPCAM, RRM2, MKI67, RHCG, CLIC3, RPL14, PJA2, DUOX2, KYNU, SPRR3, TNNT1, ANXA10, SERPINB6, SEPTIN11, MRPS16, TNFAIP2, LCN2, SFRP1, HPGD, CHST15, CCNG1, GSTZ1, UPK1B, CCNB1, CPVL,
FKBP11, ASH2L, GMDS, NSA2, CSRP3, FST, PALLD, KDELR3, HMGCS2, ADA, PDGFRA, RAB4A, UGCG, SCGB2A1, SMAD3, BIRC3, PDZK1, LLGL2, RIOX2, MYH10, F2R, PLPBP, TKTL1, COL6A3, DKK1,
ALDH1A3, COG2, S100A12, NDN, MUC5AC, TFDP1, PSCA, SLC25A46, WIPI1, ZFP36L2, MARCKS, GPRC5A, GSTO1, IL10RB, OSR2, TPX2, JAM3, GREM1, ITGB3, PROM1, IRF1, ADAM12, PBX1, TNFRSF17, NPRL2,
PTTG1, CLDN7, SNHG32, CXCL3, ESRP1, RIPK4, LTBP1, IVNS1ABP, EIF3I, NOP53, CORO1C, LYPD3, WNT2, SH2B2, ERAP2, GRAMD1C, CBR3, RAB25, HEY1, CIAO3, GABRP, PAPPA, TST, TFF2, NDUFB5,
NAGK, MTERF3, DNAJB9, NREP, TDP1, NUP37, MMP12, FMO1, MICB, TYMS, AKR1B10, H2AC6, DHRS9, SRC, PLEK2, MME, SRP72, ADGRG6, SPINT2, CEL, NEBL, RPS14P3, LOX, HOXC6, GLRX5,
GATD3, MMP1, RRS1, VCAM1, SERPINE2, OPHN1, TJP3, EIF3K, CXCL5, LARS1, PLK1, MAT2B, GJB3, RHOF, BPHL, CTSK, MRPS18B, PPA1, COG7, AP1S2, DNAJC1, ALDH18A1, NHERF1, SRPX
